ISOC2
Homo sapiens, Harmonizome dataset CM4AI KOLF21J CRISPRi Gene Perturbation Atlas

isochorismatase domain containing 2.  (NCBI Entrez Gene Database, 79763)

Set type: gene perturbation
Association: gene-gene perturbation associations by differential expression of gene A following perturbation of gene B
Measurement: gene expression by RNA-seq

Increased expression (225):
RNF39, TNN, NTRK2, ZSWIM6, DNAJC5G, ADGRG1, PGLYRP1, LRRC72, SLC22A24, ASIC4, ADAMTS18, SERPINA12, OC90, MOGAT3, LCN15, F7, BSX, OVCH1, BCAS1, AZGP1, TMEM176B, IMPG2, CCDC178, MCHR1, DND1,
GPR149, LRRC3, LMNTD1, LEF1, TAL2, OR51B5, PTGER1, PTGER3, CCDC197, DSG3, H1-8, CACNA1I, VXN, SUSD3, OTUD6A, NEU4, C11orf86, MYOM3, TNFSF10, KCNMB1, ZNF556, GNAT3, C1orf146, OR51T1, HEPHL1,
SPINK14, CYP4F12, WNT8A, COL15A1, FOXJ1, ADAT3, NUDT18, LINC02798, C8orf74, DPPA3, CFAP73, GLRA3, LY6L, GMFG, LGALS4, OR2J2, HMSD, FOXD1, CCDC17, CLDN9, OPRM1, NPIPB9, IL6, VN1R1, GZMM,
INSRR, GJD2, CCR9, HAL, ABCC12, XKR3, UBE2QL1, GATA5, F5, TMEM229A, OR2A1, SPDYE4, CPLANE2, CASP4, ABHD16B, SSTR1, OR2A42, MUC1, MATCAP2, NANOS3, GUCY1A1, CTRL, VSIR, IFNA2, GJA4,
STYXL2, GPR6, WEE2, MYL10, PRSS55, CRYBB3, QNG1, FAM222A, GLOD5, KLF4, CAMK2A, ADAM2, SPINK9, NIPAL4, C11orf96, SPANXC, ZMYND10, SERPIND1, PLA2G4D, TBPL2, LRRC36, VAX2, NPPA, EDN3, UBQLNL,
CLEC4C, TRIM50, COX6A2, HTR1B, PDCD1LG2, CD27, NKX6-2, LDLRAD2, POU4F2, CNGB1, SMPD1, SYT5, SCNN1D, SCNN1B, RSPH10B, TTC9B, APBB1IP, SYT15, PDK4, SAMD5, TBX1, OCM, ANKRD53, FOXN1, MMRN1,
CIB3, C10orf90, ALLC, TGM1, PADI4, RNASE6, PF4V1, OPN1SW, TRAF3IP3, TCN1, PRSS22, NEUROD1, ISLR2, PITX1, PSMA8, LVRN, CACNA2D4, ZBED6, CHRNB3, FZD1, SP6, SUN3, AMIGO3, GSTT2, SLITRK1,
TRPM5, MLC1, RNF224, MYL3, LEFTY1, NAA35, CLDN3, MICAL2, FAM133A, CDH8, PRTFDC1, PILRA, TTC9, WDR76, GRAMD1B, OR3A2, HNRNPR, TOP2B, IMMP2L, RUMY3, DNAJB13, KCNG2, TVP23A, APPBP2, AHCYL2,
PTGDR, ST8SIA4, SPDEF, LTV1, ATP5MF, SGPL1, MOCOS, HHIP, FAR1, TTLL9, PGBD1, STX5, RICTOR, RAB8B, THRB, KCNIP1, ZBED8L, RNF180, PDHB, SAMD4A, JADE3, TCERG1, LMLN, SLC26A8, CAVIN3

Decreased expression (101):
CA4 CST6 HPSE C6orf52 H2BC9 KCNAB1 SLC44A1 MINDY4B SCIN IFITM10 ADAM29 MFAP4 CPHXL2 AZIN2 CPO SHD C2orf80 XPNPEP2 TMPRSS11E CELF5 AADACL3 IL17RE CD300A LEKR1 KCND1
PTGER2 KCNK7 CCDC170 STRC TP63 RASGRP4 F11 AQP4 DKKL1 SLC22A31 CYP3A5 EMC8 LIAS RBM22 LXN DNAJC12 RTP1 NAGK SLC8A3 DGKK GCC1 CBARP GALC CRYBG3 SKAP2
YWHAB BANF1 NCKAP1 PDSS1 METRN CCDC142 PREP RCE1 KLHDC8A FAM13C ZNF527 CHCHD5 OTUD4 CEP41 RFWD3 ZNF180 DUSP5 ARHGAP27 CCDC88C MDK ZNF664-RFLNA SLC35G1 DOC2A ARMCX5 CALCRL
IER3IP1 NOL9 SLC41A3 UQCC1 CNGA4 ZNF540 IGSF6 LTB CYP51A1 RALBP1 TXNDC9 TCF3 CXCL6 MELTF CASP7 GTF2F1 PNMT SEMA4F IFNLR1 ADK NOL3 DIP2A ACSBG1 TRRAP ECD
AURKC
